MDH1
Homo sapiens, CM4AI KOLF21J CRISPRi Gene Perturbation Atlas, Harmonizome

Up-regulated genes (265):
AADACL4, ABCA2, ACOT11, ACTR3C, ADAM33, ADAM7, ADAP1, ADRB1, ADRB3, ALPK2, ALYREF, ANGPTL8, ANKRD55, ANKRD65, ANO5, ANXA3, APBB1IP, APOC4, ARHGEF9, ART4, ASCC2, ASCL3, B3GNT8, BABAM1, BIN3,
BRINP2, BTC, BTNL8, C11orf24, C11orf86, C1QTNF3, C1R, C4orf33, C5orf46, CACNA2D1, CAPN9, CASP4, CASP6, CCDC121, CCDC152, CCDC180, CCDC38, CCZ1, CD300A, CDH13, CEMP1, CENPP, CES4A, CFAP157, CFAP47,
CHRNA1, CHRNB2, CIDEA, CISD1, CLEC5A, CMTM3, CMTM7, CPB1, CPLANE2, CPNE5, CRIPTO3, CRYBB3, CSTA, CSTL1, CTF1, CTSO, CXCL1, CXCR6, CYP26A1, DHH, DHRS3, DNAJC5G, DOK7, DPPA3, DSCAML1,
DSPP, DTNB, DUSP26, EBF3, EEA1, EFCAB9, EIF3CL, ELAVL4, EMD, ENHO, EPB41L4A, EVA1A, FAM221B, FAM240C, FAM9C, FBXL19, FBXO6, FGF4, FMO1, FPR1, GABRD, GBX1, GC, GCSAM, GH2,
GJA3, GLRA3, GLUD2, GOLGA8K, GPAT2, GPR101, GPR4, GRIN3A, GSTM3, H2BK1, HAX1, HSD17B1, IL5, INO80E, IRAG2, IRX1, ISLR2, KCNG2, KCNK4, KIF2B, KLHL34, LBX2, LDB3, LHFPL3, LHX3,
LPA, LRG1, LRP2BP, LRRC57, LRRC66, LURAP1L, MAGEB3, MAP3K7, MAPRE1, MARCOL, MICALL1, MICU2, MNX1, MPZ, MUSTN1, MYH3, MYH7B, MYOC, MYOT, MYOZ3, NAA80, NEU3, NEU4, NIPAL3, NMBR,
NOTCH2NLB, NR2F2, NTF4, NUAK2, NUTM2A, NWD1, ODF1, OGFRL1, OIT3, OPRM1, OR13C3, OR13G1, OR2A12, OR2L2, OR5A2, PCDH17, PCDHGB2, PCDHGB3, PELO, PGF, PHB1, PIGZ, PIK3R6, PLEK2, PNLDC1,
PNLIPRP1, POLR2K, POLR3C, POU3F3, PRM1, PRRT1B, PRRT4, PRSS22, PRSS36, PSME3, PTH1R, RAB40A, RAB40B, RAD23B, RALGAPB, RANBP10, RASA4, RASD1, RBBP8NL, RBSN, RCE1, RIN1, RSPH10B, RTP4, SCGB1A1,
SCNN1G, SCRIB, SEMA4B, SERPINB8, SHFL, SIGLEC9, SKOR2, SLC15A5, SLC22A25, SLC39A5, SLC6A19, SLC6A20, SLFN12L, SMIM24, SNX13, SNX21, SP100, SPATA22, SPDYE8, SPMIP2, SPNS3, SSUH2, ST6GALNAC5, STBD1, STRC,
STXBP4, TACSTD2, TCAF2, TDRD6, TEX48, TGM1, TLE7, TM4SF1, TMC1, TMEM225B, TMEM235, TMEM42, TMEM64, TNFRSF13B, TNFRSF18, TNFRSF6B, TNFSF13, TNFSF4, TPRX1, TRIM34, TRPA1, TRPM2, UBE2Z, USP15, UTRN,
VAV1, VSNL1, WDR93, WFDC8, WNT3A, XAF1, XPA, ZBTB7C, ZC3H11C, ZNF396, ZNF582, ZNF596, ZNF705D, ZNF90, ZPLD1
